Gene set: CRCGN015_HEPG2_48H:P04
Species: Homo sapiens
Database: Harmonizome dataset Carcinogenome Chemical Perturbation Carcinogenicity Signatures
Description: doxorubicin 98.01 um perturbation at 48 h in HEPG2 (Carcinogenome)
Set type: small molecule perturbation
Association: gene-small molecule perturbation associations by differential expression of gene following small molecule perturbation
Measurement: gene expression by L1000 assay

Increased expression (1000):
TAGLN3 SLC15A3 PARD6A CEBPD CELA2B CINP FGF5 INA CLDN8 OR10H3 NXPH4 CAB39L KRT83 ZNF415 INSL5 PFKM JMJD4 CAMK1D ICAM5 GCG CLDN7 KCNA1 PIK3CA IAPP SEPTIN5
NALF1 DNAJC17 RPS6KA6 SARM1 WNT7A AIPL1 TAS2R1 CA7 HOXC5 PRKCE RTL8A LDOC1 OR10J1 SSBP2 EGF TNFAIP8L2-SCNM1 FRMPD4 CNGA1 BMP10 CDC50B HTR1E DPF1 ARHGEF9 TMEM143 PTPRN
NPY4R2 GHRH GPRC5D REM1 ARMCX4 CRYBA4 ARHGAP22 KRT32 AMPD1 PRSS16 ACVRL1 DRD5 JHY KISS1 PDE6B APOBR KLK1 CEP15 CHAC1 LRRN2 BEST2 CDKL3 GPR176 RASL10A CRYBA2
PTPRT TAS2R3 PKDREJ NHERF2 SLC7A4 ASIC2 DUSP21 SARS1 IQSEC2 UBE2L6 ADRA2B PRR15L GPR132 DUSP28 EMILIN2 ADAM30 PDE1B DNAI4 MYO15A PRKX PNLIPRP1 ST7L AK5 DGKB FFAR3
A4GNT NMBR SERPINI2 GJA5 LIN7B SCN3B KIAA0319 TRIM13 HTR6 ZNG1A PIK3R5 NTNG2 KLK5 KIR2DS2 PRDM12 FAM90A1 VENTX SRI ANO2 CRELD2 NUDT11 BRME1 PPIL6 RNF25 DRD1
BARX1 UPK1A AQP8 TRHDE GRPR CALCR NECAB2 CRYBB1 APOL5 ASIC4 SLC9A3 IL1RAPL2 PTGIR PRAMEF13 GUCY1B1 TMEM158 EFNB3 INPP4B THRB CCL7 WNT6 AJAP1 GABRA4 NRGN GFRA4
KIF26B NYX OR12D3 GFM1 INS VIPR1 SYP ADCYAP1 ST3GAL5 CALHM2 KCNJ5 OR1G1 RARG HSPB3 LDAF1 GPR63 PAX1 HPCAL4 LRRC49 FGD2 RPUSD2 ITGA8 DYRK3 ADGRF1 PRSS50
CACNB3 CACNG3 USP29 OPRD1 KLK15 CDH22 LRRC32 IL25 OTOR TUSC3 CETN1 FKBPL OR1E1 MC5R CHD6 HCN4 NHERF4 LIN37 MS4A12 HHLA1 GPR162 TULP2 BZW2 MIER2 ARL15
CYSLTR2 SLC1A7 IL1B KCNA10 PCLO CACNG2 CACNA1C ZNF154 GPR75 TMEM8B ZNF239 EXOC6B PCDHGB5 ARHGEF38 MYO16 PLA2G2F CABP2 GUCA2B KCNQ3 GRIN2B PDYN GCNT4 FAABTP WDR7 VTCN1
SCN2A GNA15 RBPJL PNLIPRP2 CCT8L2 SURF2 DNAH6 PRMT8 FGD1 SCN3A NEK11 CIAO3 GRM5 VPS35L TRPC4 PSENEN DOC2B CRYGB BTBD8 ZNF350 CCDC134 TAAR5 PRDM9 IFT27 CYP2A13
ARC BAD KCNC4 OPN1MW3 PRSS23 PHF13 TREM2 CCDC71 CFAP69 IFNW1 BUB1B RIMBP2 CCDC177 GJA3 E4F1 DNAJB5 SHOX GNGT2 MYH4 IL12RB1 ADGRB2 CCDC33 MEAK7 TIMP2 H2BC17
TSC22D3 B3GALT5 OR3A1 SLITRK2 OCM2 CAPN9 GIPR KIR2DS4 TAS2R13 CHST4 NXPH3 DUSP4 BEGAIN B3GALT1 CHRM5 ALDH3B2 GHSR CCRL2 TEX13A DLGAP2 ZBTB3 SEMA7A CABP1 LOC102725023 ZNF250
CALY MOGAT3 SIGLEC9 ENTREP2 S1PR5 KCNB1 ZNF701 FUT1 NFKBIL1 CRYGA LDHB CYB5R5 OR11A1 H2AP MMP23B IRF6 PMFBP1 TAS2R16 UNC13A CAMKV SLC2A4 ADAM29 NDUFAF5 ELAVL4 GNG3
CELA3B CARD14 CXXC4 GRIK4 SSTR4 AVPR2 ZPBP NOVA2 PCDHGA11 SST BFSP2 GJA9 KRTAP2-3 S100A5 RAB43 SLC30A4 GRIN2A ZNF221 EFNA2 MSI1 OR5I1 NR5A1 ZNF507 PNMA3 RAD51B
PREX2 STYK1 MAPK11 IFNAR1 BNC1 FEZF2 PDHA2 OR7A10 VGLL1 FAM246A TBX4 GPR15 CA5B GUCA1B GPR85 NCR1 SPI1 MED9 GJA8 TDRKH FAAP24 APBB1IP TULP1 ACTL6B NR5A2
BBS9 AP4M1 PIBF1 PYHIN1 NGF KCNJ1 PCDHA6 FSHR ADAM21 HDHD5 PAQR5 CLDN14 WRNIP1 SLC8A2 LFNG NPVF FRMD1 EMX1 CSF1 PSORS1C1 TMEM40 TP73 AANAT FGF23 LINC02854
TRNAU1AP PDE6A RUNDC3A PRKG1 NPHP1 TSHZ2 LY6G6C NCS1 CD101 STARD8 INSRR VPS50 GHR PITX3 GPR21 CCDC87 KIR3DL1 TAB1 TSKS ARHGAP28 POM121L2 CD22 AMHR2 TYW2 ODAD2
MSR1 TRPV5 PEX7 CDH8 COLEC10 CNKSR2 GHRHR CAPN11 GK2 JCAD OR1A2 MYBL1 RUSC2 SORCS3 SCN4A TRPC6 MMP27 EXD3 TENT4A PRRG3 ADCYAP1R1 DOC2A TBCEL NOTCH4 MSRA
SRY DYRK4 EPHB1 KCNJ4 PRKCG DRP2 ARMCX2 GNAT2 TRIM11 SLIT3 SERPINB2 THSD4 TRIM39-RPP21 HSFX2 ADAMTS8 ETV7 MGAM2 ARHGEF4 OR1D2 GAGE1 LINC02210-CRHR1 SPMAP2 COL19A1 TAF5L PCDHGA1
KCNE1 SLC9A2 DGKI PDE12 ATP8B3 PACS1 TPSD1 GPR32 FBXL18 DRD2 PEA15 TRPV6 SIGLEC8 KCNQ4 DNAH2 GRIK3 CELA2A KRTAP5-3 KCNH1 BET1L ZNF821 PCDHB8 CHRM2 HUNK DOT1L
GUCY2F ZNF671 PPP1R13B MED22 SPRYD7 POU6F2 SLC5A4 TTC9 CHRM4 RAPGEF4 SSTR3 ATOH1 ITIH1 AKAP3 TSHB ZBED2 NEUROG3 MLNR CLXN CPLX3 TEF CDCP1 PID1 NTRK1 CLCA4
HDGFL3 SOCS2 CALB2 PMVK OR2B2 SPATA17 RNF17 FLNC MYO3A TTYH1 CIBAR1 CWH43 SPAM1 MOCS1 RTP4 TCP10L PYY TPBG GRM7 PEX5L STXBP5L ONECUT1 CDH9 EID1 SPIN2A
PAX4 DIPK2B ST8SIA3 OR2J3 SHC3 UBQLN3 NEURL1 BSN SHCBP1L MIMS2 OR2H1 CMKLR1 KIF1A TSPAN2 TMPRSS6 KCNS3 LSAMP HSPA2 PDZD7 RAD21L1 GDF10 SIGLEC6 ASCL3 TBXA2R ZNF85
CHRNG PHEX CNPY3-GNMT IMPG1 SYN2 PSG2 SAMD14 LARP6 AKAP5 SLC34A1 NXF3 CDKL1 KCND1 SIRT4 B3GALT2 TBX5 PITPNM3 OTUD7B ARMC7 CALML3 TUT1 MAPK7 EDN1 ATP2B3 LGALS13
RBM8A CXCL2 SPEG IQSEC3 ADCY2 DFFB TTC22 OR7E24 CBY1 OVOL3 CACNA1F KIF25 ARPIN-AP3S2 PLSCR2 OR3A3 TDRD12 BTG4 GALNT8 EMP1 GRM6 DNAI1 MCHR1 PCDHA3 KLRG1 FAM153A
TFDP2 FAM163A ANKRD37 ADRA1B PAPOLB CD200R1 FXYD5 OR2W1 ZNF93 GALR1 PLCH2 MMP2 TFPT SLC18A1 EPS8L1 FABP6 ALK MAP3K7CL ANGPTL2 POU1F1 SH3TC2 GPR50 NFATC4 CDH20 PCDH11X
NPBWR2 TREH EHD2 GFOD2 CRMP1 MPIG6B SRCAP MMRN2 MOB3B RFX2 SSTR1 IFNA5 MROH9 ZNF215 B3GALT4 GPR6 FSD1 ARF3 TMEM223 CSRNP3 PGBD5 UBQLN2 NCR3 NPR1 CACNB4
C5AR2 SH2D3C H4C7 AGPAT4 HTR1B KIAA1614 NPFFR1 JPH3 AGTR2 COQ8B CFAP43 PRAMEF10 PDGFRA PPM1E NIT1 MC3R PRLR KCNN1 PTGS2 TNNT1 INSL6 PCDHGA10 PCDHB1 GBX2 MAGEL2
LRFN3 GABRA3 GEMIN8 SLCO3A1 FSCN2 ZNF613 MSH4 TNFRSF8 NFIX LHX3 ATG10 RASA3 DCX GNAT1 HRK CNMD TLL2 RGS14 IL36R SLC18A3 SLC6A5 ULBP1 CAMK1G ACR FGF3
CNTFR TANC2 GDAP2 GRK4 TIMM50 PRKAG2 NCF2 DNAJC28 HIC1 CREB3L4 PCDHGA9 ETV2 PLEKHG5 MAPK12 CYLC1 IL23A ZNF132 CD9 SCARF1 SSX1 UPK2 PRICKLE3 HAO1 KCNB2 FUZ
TACR3 CORT DOK5 BLNK RIMS3 IFT54 CRYBG2 PAPSS2 SNCG RFX1 MC2R XRCC3 H2BC11 CHRNA4 ZNF214 MUC1 EMC10 KANK3 SCN8A MROH7 GUCA2A SH2D4A DIPK1A RNLS ARMCX5-GPRASP2
PSG5 MORC1 ZNF225 CYP17A1 ZNF175 SYNPO2 TREML2 ZNF343 MAGEC3 ALOX5 GNRHR RRAS ST6GALNAC5 CUZD1 HDAC9 GP9 DKK3 CCKAR SPACA1 TERT EFR3B STIMATE HCRTR1 RSPH14 SAMD4B
ZFP36 PCDH12 MLLT1 EPHA7 TFAP2A AGAP2 SATB1 TBX6 MTNR1A HTR1D RADX PDE4A KCNK13 FOLR3 OR7A17 STMN4 ZNF804A FOXI1 PKIA S1PR2 RAMP2 TCEA2 TSBP1 UNC5C SLC5A2
ZNF155 RBM15B GLI2 TRIM49B RYR2 AP3M2 ALX3 LBX1 FBXL7 GPRIN1 FAM135A ACE MUC2 ELOA2 ATRNL1 ABCA3 TICAM1 GPR27 DENND2D TACR2 POU3F3 PLA2G2E RAPGEF1 CTRC TEX12
MSTN N4BP3 KCNQ2 ACTN3 RIMS1 ARL4C BRSK2 TPH1 ZNF257 SLC25A30 CSDC2 HTR3B ZNF80 SNX7 THEMIS2 CD300C MTMR10 SOX18 NACAD ADCY10 AKT3 CAMK4 NRDE2 PRLH CSPG5
CASS4 AICDA CACNA1E CLBA1 BEX4 TTC23 PPARD OR2J2 RAB40A TMSB15C TAF13 GPR68 PLEKHH3 FGF22 FOXD2 ZNF688 NTN3 EFNA5 P2RX6 ACSM1 EML1 DSE PROP1 IRF9 GNAO1
CEP41 LRTM1 PRAMEF12 PBOV1 GABRG3 RPL39L PRH1-TAS2R14 PLP2 WNT5B CPLANE2 PSPN CYP7B1 TSSK1B PTGS1 CDY1 DYNC2H1 AKAP6 CSF3 CLIP3 EGR4 BMP15 ADAMTS12 TRHR LILRB5 PRKN
UCP1 TESK1 OR3A2 TEX15 B3GNT4 TRIM46 POMC RXFP3 ZNF234 ST8SIA2 DYRK1B PCDHB6 PHKG2 STON1-GTF2A1L ORC3 SOX3 DNASE1 GPR173 CRHR2 SDK2 G6PC2 GPR153 MYF5 BICDL1 PTK2B
TNFRSF11B P2RX3 SLC24A4 H3-4 IL22 GSTT4 FOXB1 VN1R1 MILR1 FOXE3 IL7 MYH15 TBC1D15 TUBAL3 OR2C1 NRXN3 OAZ3 RAB3A TSPYL5 EFNB1 ULBP2 PMCH MRM1 OR2H2 NCAPH2
TAS2R4 ALOXE3 HROB ADAM11 EGFL6 KRT24 HAND2 GNL1 PTP4A3 FGF16 TSNAXIP1 ZFPM2 ST8SIA5 OR10H2 DNALI1 KIRREL1 HTR1A HOXB8 PGK2 RUFY1 EPN2 IER5 THBS3 SPINT4 PTGDR2

Decreased expression (1000):
ANXA5, ALDH1A1, RHOB, S100P, APOH, SKIC2, ETFB, APOA2, NFIL3, RPS4Y1, AGMAT, AHSG, PPP2R3C, APOB, ITIH2, HPD, SEC23A, OXA1L, SLC5A6, ANKRD10, CEBPA, ASPSCR1, GDF15, TARBP1, HMGA2,
PYCR1, C5, LYZ, PCBD1, MGST2, GMDS, IBTK, PROM1, MAP4K4, CTSH, ZDHHC6, HLF, APOA1, AKT1, USP8, RBP4, SRP54, CFI, DDX5, NCOA4, RNASE7, IL17RB, CHMP4B, ORM1, COL9A3,
CASP7, SLC25A13, AMBP, NEMF, RSAD1, TM9SF2, ODAM, IGF2R, TRAM2, FASTKD5, TXLNA, APOC3, ORM2, RPS6KA3, ARGLU1, CRYZ, FBXO7, C1GALT1, YTHDC1, MCUR1, ABCC2, EML4, PUM2, SCAND1, SERPINC1,
VIL1, TBP, ACY1, RAB4A, HERPUD1, DUS1L, RNF220, CD320, XPO1, STOM, EHBP1, LRPPRC, CHPT1, PIEZO2, CNDP2, SCAF8, RPN2, YTHDF1, GPC3, NCK2, EZH2, PARP4, SSR1, FGG, MTTP,
TFB1M, POLR2B, A1CF, HSPA5, WDR43, B4GAT1, SLC22A3, IST1, ZBTB11, TXNDC5, PLIN2, PPM1H, PSMG1, BLVRA, SULT1A2, CASC3, ABCE1, ID2, P4HB, GALE, ACIN1, CLTC, CDK4, SREK1, STAM,
AKIRIN1, ASCC3, NNT, SLC27A2, SERPIND1, ANKRD17, PPM1D, PECR, ATP6V1G1, PIK3R4, ARL5A, UBP1, PROS1, CPB2, ZNF518A, MARCHF7, OSBPL9, NUBPL, FKBP3, FOXK2, PEBP1, PIPOX, SLC41A3, GCSH, NCBP3,
IPO4, PCYT2, CCNA2, AUH, GALNT2, NHERF1, PLK1, SACS, ATAD2B, FTL, CRLF1, LYRM1, ZNF189, PRPF39, TRPC4AP, ACTG1, LAMB1, FXN, CYP1A1, PTCD3, TIA1, CHSY1, SLC7A6, IQGAP2, LUC7L3,
CSK, APOE, TBC1D4, ATP1B1, PLOD1, UCKL1, FRS2, MRPL12, HACD2, NPIPB5, JARID2, AFG3L2, TESC, CSE1L, CORO1C, MTPAP, CDPF1, SEMA3B, QDPR, MBNL3, STAMBP, COMMD3-BMI1, YTHDF2, RNASE4, RELN,
ASDURF, SEC31A, SLC47A1, ANP32B, MDN1, FBF1, MICU2, SUPT16H, PNN, ATG9A, ALDH18A1, TPX2, CTSA, TAF11, ATP5MC1, SNX5, YRDC, SECISBP2, SLC38A10, SIRT7, KIF5B, LOC128125822, IGFBP1, U2SURP, ASGR1,
GOLGA6L9, TJP2, YME1L1, SLC19A2, UQCR10, SEC61B, PCMTD2, CAPN7, PYGL, DKK1, GRSF1, SAA4, IGF2, APOM, REV3L, FAM8A1, ATP7B, STX16, SSUH2, SRSF2, GK, SDR39U1, PIGG, BST2, LGR4,
YIF1A, LAMP2, CHD1, DCXR, COX5A, EAPP, NPR2, ADI1, BCLAF1, ZMPSTE24, COCH, MTO1, VPS54, DUSP9, ABCG5, RPL36AL, SLC16A6, CHKA, SERPINF1, PFAS, SEC16A, TLCD3A, HSPD1, RBBP6, MEX3C,
APOC1, MAP3K4, MBIP, SLC22A5, SPTLC1, RBM28, RANBP9, ASGR2, CLK4, ZC3H7A, UNKL, FNBP4, PRP4K, TLE1, PDZD8, ANKRD40, SAE1, KAT7, PRPSAP1, RETSAT, UQCRC2, VAT1, KPNA2, LCAT, LBR,
SIAH2, BNIP2, DNAJC10, PPP1R8, PARN, SEC24A, ATMIN, PHB1, PRCP, DNAJC15, LPGAT1, ADPGK, SPATA20, F5, ELOVL2, ZMYND11, MRS2, MCM3, RBM6, HADHB, IARS2, SERINC1, BIRC2, ATP5PD, WDR6,
CEBPZ, SNF8, GAA, MED23, CEP85, WDR12, SEMA4D, CRTC3, ECHS1, ZBTB24, UROS, TGFBR2, THUMPD1, SCFD1, FABP1, TERF2IP, SH3BP4, ATP6V0E2, RBM39, WDR33, SLC35H1, SLC39A6, PON2, FLNA, POLA1,
LRRC20, RPS27L, GPATCH8, PREB, RANBP2, ACSS3, SLC35B1, IKZF5, HNRNPK, ITFG1, JMJD1C, SNX6, MATN3, DCPH1, AAR2, MIS12, MAP4K3, KIF1B, NDUFB1, KDM3A, NPLOC4, SHTN1, SPOP, VCP, LYSET,
MAGED1, GGNBP2, KPNA3, LAIR2, MEMO1, ZNF556, SIGMAR1, DNMT3B, HEATR1, CEP43, SLC25A10, NIPSNAP1, ABCF3, VDAC1, SMG8, FGA, CST3, XYLT2, ACSL3, ANAPC1, IL2RG, CNPY2, NAE1, GLDC, ABCB6,
CAPRIN2, TTC28, MARCKSL1, RFK, HSD17B7, SLC35D2, ACSF2, LOC124907782, GOLPH3, IGF2BP2, PIK3C2A, AKR1D1, RBM14-RBM4, BZW1, SESN1, LAMC1, CLPX, SECISBP2L, GUF1, FOXRED2, RBM25, PSPC1, SERPINA7, WDR11, NDUFA10,
RNF114, MED17, PUM1, CD164, CAPNS1, SLC35F2, TMEM135, GALNT1, CRY1, NQO2, NOL8, UQCC1, ASXL1, LGALS3BP, CSTF1, SLC25A2, UBIAD1, GTPBP8, STX17, SHCBP1, PDE3B, AGTPBP1, SERPINA3, PCNA, SIRPG,
DDX10, BTBD3, DHRS11, SMIM10L1, HNRNPDL, LRBA, LDHD, KLHDC2, KMT5B, SPHK1, ADNP, SAC3D1, TENT5A, SLC25A46, BECN1, TIGAR, SIRAL2, RCOR3, SS18L1, VCPKMT, DYNC1H1, CTNNAL1, PDF, CNNM3, DONSON,
GCNT3, GOT2, HNRNPR, TULP4, IARS1, UBE4A, SRRM1, TIMM13, SNX24, PJA2, HDAC1, PDZK1, MRPL19, RPS6KB1, BLMH, ESF1, PPP2CA, TCN1, PGC, MED24, ATP5MC3, TTC38, SEC23IP, SRSF3, PRDX1,
SCML1, HAPSTR1, ACO1, PABPN1, NRBF2, WAPL, MTIF2, PM20D1, PPID, UTP20, CPVL, NAA35, NEDD8, COPB1, RAB5IF, THOC2, NUP210, STAT3, IDE, CPPED1, YAP1, RPRD2, TMX1, TUBG1, SH3D19,
GPS1, METTL17, SF3B1, RTRAF, CDCA4, B2M, COX15, STAU1, SUMF2, SFPQ, SEPTIN2, MAPK6, KIF14, WAC, YTHDF3, PHKB, GOLGA4, DDX46, LANCL1, ARFGEF2, RSRP1, BCAS3, ETV4, PPIG, AGPS,
CYP27A1, ARL6IP1, UBA3, TGFBI, NAP1L4, FGB, KHDC4, BAZ2B, RPS27, KCTD3, SLC2A8, TSTD2, ZC3H15, PLEKHB1, MUL1, ORC6, ARID4A, ASAP1, SKIC3, TBCA, NIP7, RABGGTB, ATP5MF, GLRX, TRIM28,
TRIM26, AXIN1, KRR1, CDK6, TF, NEK9, COASY, EDF1, SLC26A6, KIN, C4A, MARF1, ENOPH1, SORD, SACM1L, WDR45B, AK4, ETNK1, ERLIN1, LASP1, KRT10, NCOA6, PRMT5, DHRS2, CTPS1,
FAM53C, SPTBN1, PSME2, TFPI, CDK18, PLAC8, TKFC, TOR1AIP2, SUB1, SYNGR2, RPS15A, DDTL, TM9SF1, CLCN5, NR0B2, SERPINF2, PMPCA, ISCU, SERINC5, ELOVL6, AIMP1, CRYL1, DCTD, PPP6C, ZNF761,
UFM1, ZNF593, STK25, TM9SF3, SMC5, NME2, INPP5F, EPB41L2, TMEM185B, TRIAP1, CHUK, HSP90AA1, RNF38, TNFRSF10B, PAXBP1, HADHA, EIF5B, ENDOG, PIGB, LRP5, CLOCK, RIOK2, EMC6, ASF1A, RPS26,
VWA1, PHF10, QPRT, KANSL1, PISD, SPPL2A, IL17B, CCL20, CPNE1, LCMT2, DAZAP1, TRAF1, SLC17A9, SERBP1, GCNT1, KIF20A, RPS29, MMP24-AS1-EDEM2, TMEM123, INTS13, VOPP1, CIDEB, GPBP1L1, LYRM4, CCDC85C,
GLG1, TOMM70, APPL2, NFS1, ACSL1, NACC2, PLOD3, TAF1D, TBCB, P3H1, TSPYL1, MMD, AP1AR, SEPHS2, ZNF267, FBXO2, NCSTN, RNMT, ADGRA3, ADGRG6, GOLGA8A, RPS27A, LARP4, RPS6KA1, PSMB1,
MRGBP, CDKN1B, GJB1, CDR2, GPRC5C, TUBD1, ARFGAP2, BUD23, AKR7A2, POTEF, UGGT1, DAAM1, XRCC5, CTR9, PEG3, COQ2, BLTP3B, MCM10, CERS6, UTP18, POLR1G, C4BPB, SLIRP, SOBP, PIP4K2A,
FLT3, DNAJC9, TRIM24, FNDC3B, KDM1A, PANK2, MTHFD2, ISCA1, ANAPC5, TOP2A, XPO6, HSPE1, ZMAT3, GYG2, NPC1, SLC30A1, MRPL3, FPGS, LIME1, ATXN7, CMC2, ZFYVE16, CCT3, DHCR7, MUC7,
SLC43A1, NISCH, MTR, EPM2AIP1, SMC6, SOAT1, FLVCR2, IL32, DMAC2L, A2M, ITPRID2, DHX29, ITCH, UBB, EHHADH, MRFAP1L1, JPT1, VWA8, CTPS2, MAPRE1, ASH2L, FUCA1, CAPN3, ATP5F1A, ASXL2,
NDRG3, TMEM50A, ZNF443, PPP2R2A, PRKAR1A, ECI2, HSD17B11, ARHGAP12, DBF4, SHOC2, RNF144A, SNX4, MAT1A, NUP62, F7, PSMD1, HNMT, TMEM260, BHMT2, CTCF, MSX1, MTUS1, SP3, E2F6, MZT2B,
EMC8, HEATR3, RPS13, PNPO, ZCCHC8, NDUFA1, SRSF6, ATP5F1B, MRPS2, ERBB3, TOMM6, ZNF512B, PUS7, POGLUT1, OXLD1, EPRS1, NOP56, GTF3C3, NUP98, STMN1, MYC, FN3KRP, EIF4E, PABPC1, DECR2,
RBM15, UBXN8, OGFOD1, NME4, TSPAN3, UPF3A, BCL7B, POLR3E, RANBP6, URM1, MRPL46, SMARCA1, MRPL23, HKDC1, RETREG3, CEMIP2, PSME1, UQCRH, CEP76, AKAP8, BTAF1, PCBP4, UBA2, MRPL33, SPG7,
ZNF587, PEPD, ASAH1, SLC25A36, USP7, TMEM87A, ARID4B, ECHDC1, NUP43, ZZZ3, PROSER1, NELFCD, AZIN2, CCDC93, SMPD4, G3BP2, DNAJB2, NRIP1, MRPS7, ALDH4A1, NSMCE4A, FER, SRSF10, MICA, PCK2,
COX7B, TSPAN14, TOR1AIP1, RPL37A, NPC1L1, HNRNPD, APEX1, CDK7, ATAD2, PLCG1, MPHOSPH10, SOCS6, DPH2, HSD17B10, ALAD, LIN7C, RDH14, NT5C2, FAM169A, RBM5, GRB14, SPAST, TRIP12, GIPC2, ZBTB35,
EXOSC8, HNRNPA1, FASTKD2, PHOSPHO2-KLHL23, IPO7, IMPA1, MPC1, NCOA3, SUCO, WDR59, LRRC59, MED4, ELL2, B4GALT4, ABCA5, EEIG1, ACOX2, DECR1, ELOA, PDCD11, BMS1, CCDC6, PALB2, CNOT9, SCML2,
MAGT1, DSN1, ABCC10, SERPINA10, MLEC, NPTN, AGFG1, PITRM1, DDHD2, PRPF4, TGFBR3, DSG2, HSDL2, DHRS4, LOC127933115, DDB2, MDC1, RESF1, GGH, NOLC1, NME1, SMPDL3A, KHK, ACADSB, SGPL1,
ROCK2, UPF2, PCYOX1, ENTR1, GYS1, VDAC2, SRPRB, HNRNPA2B1, CTSC, PNISR, TTC31, SLC20A1, S100B, TFF1, DLK1, TP53, CHCHD3, ANP32E, GTF2E1, ITIH3, ATP13A1, PHACTR2, NUP54, CTSB, GIGYF2,
RPL39, CPSF6, KIAA0232, BRD7, PHYH, ABCB7, SRPK1, SLC37A4, VPS35, GTF2H5, SULT1C4, UBC, PDHA1, SUCLG2, GMPPA, PAAF1, ANG, GID8, NUP160, TIMM23, CMPK1, RBM10, TOB1, KANK1, HACD1
